Set: Migraine vascular neurological monogenic mechanism, PMC6734342 (Table1)
Species: Homo sapiens
Database: Enrichr library Table Mining of CRISPR Studies
Study: PMC6734342
Set type: hits from tables of published CRISPR screens

Genes (10):
ALPK1, ATP1A2, CACNA1A, CSNK1D, KCNK18, PNKD, PRRT2, SCN1A, SLC1A3, TREX1
